# Dioscin

Organism: Homo sapiens
Source: Enrichr library LINCS L1000 Chem Pert Consensus Sigs
Set type: genes differentially expressed after treatment with a drug or compound
Resource: https://maayanlab.cloud/sigcom-lincs/#/Download

Up-regulated or higher (247):
SYT1, HSPA8, C2CD2, HPCAL1, RTN4, CHGB, MMP1, ALOX5AP, LAPTM5, PMEPA1, QDPR, APLP1, CD84, HOXB13, WASHC4, TNFSF4, IER3, CLNS1A, SLC7A11, HOXA10, ADGRE1, NEFH, DLX2, SLC4A4, LXN,
CYP1B1, PARP8, SPP1, KCNN4, LTBP3, XAF1, RTN1, ATP9A, BASP1, TGFBI, NDRG1, DUSP6, NDFIP1, ENC1, S100A11, KLF13, NHLH2, MLPH, ENO2, LCP1, GRAMD1B, ITGAM, CX3CR1, AIM2, BPGM,
PTGES, CALB1, AAMDC, SPOCK2, RNASE3, RALYL, GABRE, CST1, DEFB1, FOXD1, NELL2, SLC38A10, PSMF1, LOXL1, LCN2, AZU1, SLAMF7, SH3BGRL3, PVALB, CCK, GPSM3, SH3GL2, CRYM, SERINC5, RPS4Y1,
AUTS2, AMACR, CD8A, PIP4K2A, SST, NRGN, SORL1, TNFSF9, TSPAN8, S100A12, OLR1, TCN1, IL2RB, RUNX1, NKX3-1, LGR5, ZBTB38, S100A9, OLFM4, SNAP25, ETV1, NCDN, SPR, TUBB2A, NEFM,
STXBP2, CAPG, SPOCK1, IER2, CPS1, PSMC5, LAIR1, NPRL2, PRKCA, FYB1, CDH18, TAC1, ENG, EDEM1, INHBA, NAP1L2, CD99, MYT1L, CYBB, RGS4, SYNJ1, SV2B, ODAM, CAMK2N1, S100A7,
DNAJC6, LAMC2, SLC17A7, CD3G, TNFRSF12A, PHLDA2, EPHB2, TENT5A, KCNAB2, HMOX1, BIK, PLAUR, POPDC3, EIF1AY, CST7, IKZF1, CNTN1, MET, SGMS1, STMN2, ELMO1, ANXA11, PAK1, FOSL1, ARG1,
PLOD2, MORF4L2, NTS, VDR, RASA1, SLC5A6, LGALS3BP, TCIRG1, LYN, ANGPTL4, SSBP3, KLK6, KAT2B, ALDOC, ZIC1, HSPA6, LAMA3, BACE2, ATOX1, FPR3, DUSP4, LCP2, ANXA1, HOXB7, HK1,
SLC12A8, DPYD, CEMIP, KLK11, MBP, SLC39A4, CTSB, PIGR, KCNK12, TRMT5, YWHAZ, LSP1, TNFAIP3, S100A8, MICAL2, SLC25A14, ETNPPL, TAGLN3, IL2RG, PFKP, AOC1, NPY, SQSTM1, HSPA1A, TRIM2,
CD3E, RCBTB2, RUNX3, PGGHG, ALG8, CHCHD7, G3BP1, TARBP1, SC5D, KDM5A, DHRS9, CCDC92, TOR1AIP1, MAN1C1, HMGA2, EIF5A, BRD4, AVIL, CXCL1, TMPRSS2, TGFB1, TTC3, PI3, AHNAK2, CYTH1,
MNDA, PLAU, LST1, DDX3Y, DNAJB2, FDPS, TARP, NPTX1, NMNAT2, KDM5D, ARPC1B, ITGB4, IGFBP3, SMAD7, SMURF2, VSNL1, LTBP2, IGFBP6, BHLHE40, PAX6, ALDH1A3, RGS20

Down-regulated or lower (245):
SAMD4A, DCPH1, CKM, PRPF4, EHD4, RBP1, ALDH1A1, CHSY1, DOCK9, CRYAB, MYH2, SGCE, SLN, IGF1, ANKRD10, ZDHHC11, TNNI2, ARPP19, TFPI, PNN, COX6A2, GRB7, USP13, RFTN1, PBX1,
SCGB2A2, FGFR1, PDZRN3, PTP4A3, LAMA5, PROM1, TBC1D9, MB, GPC3, PKP2, ABAT, SCGB1D2, DKK1, LHFPL6, AREG, MT1M, RFX5, ZNF106, CDH5, TFRC, EPCAM, DLK1, TIMM17B, GCH1, TGFBR3,
PTGS2, HBB, NFATC3, THBS4, MATN2, HLA-DOB, TTN, ECM2, PPL, CITED2, DNAJA3, FRZB, PCSK5, PUDP, ADIRF, EFNB3, DCHS1, CDH1, PDLIM5, TSPAN7, GRB14, FHL1, RLN2, LSM5, BRD3OS,
CASQ2, FBLN1, SPRY1, PEG10, SLC39A6, ZNF512B, FILIP1L, SLC38A1, RFC3, FABP4, AMOTL2, CHN1, IDO1, MT1F, GPM6B, TNNI1, KLHL41, SERPINA5, RYR1, REV3L, TTC39A, ZNF277, GABRP, RAI2, DCN,
ANK2, ATP2B1, MAOB, MYOZ2, NUPR1, SERPINF1, TUBB6, TNNT1, GBP1, ID4, MYL2, ALB, LDB3, EMX2, UGCG, COL15A1, TAP1, PODXL, SCGB2A1, HS3ST1, TRPS1, TPM3, TNXB, BTBD3, S100P,
SDC2, ZNF83, KAZN, TNNC1, NPIPB3, ALDH1A2, ZSCAN18, ADRA2A, COL4A3, OSR2, MYOZ1, DES, RBBP8, SFRP1, SEMA5A, MYOM2, CHST15, MAOA, SGK1, MITF, TPPP3, PAPSS2, ACTA1, PLEKHA5, ADGRG6,
GSTM3, TSPAN13, PDHX, REEP1, CILP, GREB1, FGFR2, MYBPC1, ADCY9, CA2, LPL, DPT, ATF3, IL17RB, RGCC, ADH1B, PPP1R1A, FADS3, NEDD9, COL14A1, ECI2, CAV1, EFEMP1, RRAS2, CEP57,
MYOT, ABCD3, CD93, TNNT3, CXCL2, GSTA1, GRAMD1C, POSTN, MYL1, CFD, SIK1, HOMER1, ATP2A1, PDCD4, ASPN, ACTG2, ESRP2, ADGRF5, CHRDL1, E2F2, DIO2, DMAC2L, RAMP1, PTPN13, AOC3,
MYBPC2, P2RY14, AZGP1, CKB, COL3A1, TNFAIP6, POLE2, MT1E, APOLD1, EMCN, HEY2, SERPINB9, EFHD1, CCN2, POLE3, DLD, IMPA2, MYH3, NR2F2, TMT1A, CSRP3, ESR1, SSPN, TUBG1, OGN,
GAS1, NPY1R, SMPX, ADIPOQ, CXCL12, MYLK, PTPRM, PLN, EDN1, MGP, MYC, PEG3, ARHGAP29, DLC1, FBLN5, TNNC2, ACTN2, FAM216A, RTN2, MAMLD1
